Organism: Homo sapiens
Source: Harmonizome dataset LINCS L1000 CMAP CRISPR Knockout Consensus Signatures
Set type: gene perturbation
Association: gene-gene associations by differential expression of gene A following perturbation of gene B
Measurement: gene expression by L1000 assay

Increased expression (250):
CHMP6, SERPINA1, PCNA, NTRK2, SIRT3, SOX9, TYMS, AUTS2, DLK1, LTF, SPRY2, RRM2, S100A8, KRT23, DNAJA3, AZGP1, GPR37, S100A6, BMP2, CDKN1B, TLE4, MMP7, H2BC12, SERPINA3, H1-0,
ZFP36L1, ENPP2, TIMM9, GALNT3, ANXA3, MAP7, HMGCS1, RND3, MYBPC1, WEE1, SLC5A6, HAT1, LEF1, TACSTD2, CST1, S100A9, TOX, CADM1, ASPM, FCER1A, TIAM1, EPB41L2, CDH1, SCRG1, PCLAF,
SCGB2A2, CHGB, TLE1, SCGB1D2, CD58, NEDD9, MBNL2, SFRP1, FXYD3, H1-2, FABP5, PF4, LMO3, LGR5, ELF5, TOP2A, CHD7, CSF2RB, MGP, PCSK1, PEA15, LRRN3, MMP9, KRT20, LTBP1,
DKK1, TCL1A, FZD7, HBD, RELB, PELI1, CENPU, IL1RN, HK2, SCGB2A1, CHEK1, CEACAM5, GLUL, PTPRN2, PKIA, PRG2, NFKBIA, DLX2, MCM6, NAV2, CENPF, PHLPP1, H2AC6, NAMPT, KLK5,
IFITM1, ZMIZ1, H2BC9, CD59, CYP1B1, SERPINB2, CLC, TUBB2B, DUSP6, SNAP25, BIRC5, WSB1, ID4, CHI3L1, CDK1, GPM6B, NUSAP1, ALCAM, PID1, TNFSF13B, GBP1, EFHD1, HIGD1A, CHI3L2, NPY,
DHRS7, CYTL1, CLDN3, CCNB2, EIF2AK3, VPREB1, ADAMTS3, GALNT1, UBE2C, CXCL14, NFE2L3, ITGAV, VCAM1, CKS2, SCG5, FOXC1, MSMO1, METTL9, TCN1, GABRP, ASCL1, BMP7, EGR3, WIPI1, PADI2,
S100B, EPCAM, AK1, FERMT1, SLC2A6, ZFP36L2, H2AX, FBN2, ABCC4, PITX3, SPTSSA, FARP1, S100A12, MARCKS, PDGFC, PLEKHJ1, ENG, EDN1, CTNNA2, FCN1, IGFBP2, KIF16B, RUBCNL, BAZ2B, SOX10,
FABP7, CYB561, ATP8A1, SLC2A10, SLC39A8, GINS2, IFIH1, EMP1, ATP10B, FAM107A, RTN1, PFKFB3, CD9, PAX5, POLD2, AQP1, QPCT, KLK6, GAS7, MOXD1, ICA1, CLU, RAD23B, HEPH, PLCB4,
HMGB2, CD74, GPSM2, SELENOP, TNKS2, LDOC1, COL3A1, MANSC1, S100A11, CDC42EP4, TLK2, PAX6, CDC25A, MAGI2, ARAP2, GCA, LRIG1, SLC22A17, SLC35A3, NEBL, TSPAN8, PTPRZ1, GFAP, KHDRBS3, UXS1,
STUB1, RFTN1, YKT6, ROPN1B, RAPGEF2, CX3CL1, ARID4A, CST4, AMACR, TJP2, PTTG1, TSPAN13, LAPTM5, TRIM2, NRGN, RET, SEMA4D, MMP12, GDF15, SNCAIP, COL9A2, MFAP2, CREBBP, SLC7A11, NSD2

Decreased expression (249):
CES1, AKR1B10, NUP85, TUBB6, CAV1, TGM2, CRIP1, GSTA1, MDFIC, DLD, ARHGAP29, STEAP1, DEFB1, KRT18, NHERF1, CFD, ANXA4, AHNAK2, FABP4, CLEC11A, CAV2, HSD17B11, NELL1, TRAM1, TMEM255A,
ADGRG6, PRKCB, ELP1, HERPUD1, TFPI2, KYNU, CA12, PLP2, RARRES2, SLC38A1, AHNAK, GPX3, MYO5C, CYCS, MAGEA3, TNS1, EMP3, CLEC2B, AKR1B1, NELL2, SPR, KRT8, AKR7A2, MS4A6A, PFKP,
ANXA2, BPIFA1, RNH1, KRT13, KMO, EPHX1, SERPINB9, ALDH1A1, ADGRG2, LGALS1, HOXC6, LAMA5, AQP3, SEL1L3, CPT1A, AP1S2, ST6GAL1, MNAT1, ASPN, SERPINF1, PNMA1, PIEZO1, RRS1, CD99, SLC3A1,
MXRA7, CP, SLC18A1, MUC4, PLAAT3, SIGIRR, CYC1, GRWD1, COL6A1, GOLGA8A, DUSP2, CAVIN1, BHMT2, SNCA, SAMHD1, INTS8, CFAP20, NOX4, BCHE, ALDH3A1, MS4A4A, PPP1R3C, AXL, TSKU, PTGER3,
ASS1, PLN, BIK, LBH, DPP8, SULT1C2, ZBTB35, TPM2, SERPINB6, HACD3, ADI1, FXYD2, ZBTB38, DACT1, PIK3R1, CITED2, TMEM45A, ADGRF5, AKAP8L, SLC2A4RG, PLS3, ZDHHC6, RAB4A, SULT1A1, NQO1,
PAN2, AMIGO2, TENT5C, SREBF1, NUPR1, RIOX2, NLRP2, GATM, AOC3, UBE3C, SLC47A1, NOSIP, ADH1B, CORO1B, ACAT1, NR0B1, UCKL1, CD52, NVL, SPATS2, EAPP, SIK1, PFKL, RBKS, ABHD6,
PIR, BNIP3, ATP5F1B, POSTN, FADS1, MICA, MTF2, GNA11, PLLP, LPP, CHMP4A, ANXA6, LACTB2, GREM1, NPTXR, DGKZ, CNN1, PLA1A, TOB1, SCD, ANXA1, TBC1D9B, ADARB1, ATP2B4, AKAP12,
NRN1, CXCL9, GPRC5B, PRPF4, UPP1, SEMA3F, TXNL4B, PXN, GUSBP3, GPRC5C, AMDHD2, CASP10, IL18, SPON2, LOC283683, JUP, ADGRE5, CYP2A6, ENPEP, BAG2, ZBTB1, CDR2L, EMP2, AFF1, KANK2,
LTA4H, DEGS1, ALDH2, FLNA, FBXO28, NCK1, AGO3, ANP32A, ZNF467, NUDT9, ITGA3, CAPN2, HLTF, CAPG, SPAG4, UCP2, TRIM16, LLGL2, CCL5, MYLIP, UBE2G2, TGFB1I1, HPRT1, CRK, CERS2,
ADAMTSL3, FOXJ3, MTMR11, ESR1, TBC1D9, PTGES3, JPT1, AKR7A3, DHRS9, CPVL, CTSA, ANXA2P2, CCL20, PARP4, SCAND1, JAG2, ZFPM2, NEDD4, ECHS1, ALDH3B1, RAD9A, KATNA1, GRB14, LTBP2

Gene set: NFKB2
nuclear factor of kappa light polypeptide gene enhancer in B-cells 2 (p49/p100). This gene encodes a subunit of the transcription factor complex nuclear factor-kappa-B (NFkB). The NFkB complex is expressed in numerous cell types and functions as a central activator of genes involved in inflammation and immune function. The protein encoded by this gene can function as both a transcriptional activator or repressor depending on its dimerization partner. The p100 full-length protein is co-translationally processed into a p52 active form. Chromosomal rearrangements and translocations of this locus have been observed in B cell lymphomas, some of which may result in the formation of fusion proteins. There is a pseudogene for this gene on chromosome 18. Alternative splicing results in multiple transcript variants. [provided by RefSeq, Dec 2013] (NCBI Entrez Gene Database, 4791)
Link: https://ncbi.nlm.nih.gov/gene/4791
